# BTBD10

Organism: Homo sapiens
Source: CM4AI KOLF21J CRISPRi Gene Perturbation Atlas, Harmonizome

Up-regulated genes (210):
DSG3, GNAT1, ANKRD2, MAP1LC3C, STAC2, ATG16L2, CDHR5, SYT15, CD247, SAP30, CAV2, KLHL1, MYOM2, SH3TC2, CDH15, ODF4, XDH, GAL3ST2, NLRP9, ABCA9, PPEF2, ZSWIM8, PGK1, LRRC31, PTGS2,
AVPR1B, GPC6, MTARC2, SIRPB2, ATP1A2, PCDHAC2, YPEL5, MIA, ALOX15B, OR52E5, FGFBP1, HBM, HMGB4, GABRA6, LRG1, TNFSF15, TENT5C, PCDHGA4, ISM2, PTGDR2, TMEM107, TNIP3, SPPL2A, DLL4, OPN5,
H2BW1, ANGPTL7, PLVAP, GPRC5D, LYVE1, ABCC9, PDCD1LG2, SERPINA12, ITGA8, CYP26B1, SIX6, TTPAL, ESPN, ZNF831, DPRX, TBXT, DMRT3, MAG, CAMK2A, ZBTB9, TMEM132D, TAS1R3, IL5, CREM, AGMAT,
GOLGA6B, CACNA1S, LOC124903317, AGAP3, OR14A16, RASAL3, MS4A4E, UBA7, GPR50, SPART, SPATA9, B3GNT6, EI24, TAS2R10, ATOH8, FGL2, FOXA2, KDM1B, DUXB, APOL3, SH2D1A, CFL2, SPRED3, TTC13, CD8A,
AKAP3, RAPGEF4, CACNG3, TAF7L, MFHAS1, PEX19, SLC28A2, HIC2, MYOC, ZFR2, ANGPTL8, SLC10A4, SPATA46, OXT, SST, SLC4A1, ABCA8, NRAP, CPLX4, AGAP2, PIRT, GABBR1, SLC25A31, CAPN8, DEFB131A,
CFAP184, HBZ, ZPLD1, ZNF473, USP22, VWA3A, EIF3A, CCN4, MS4A18, DQX1, PTTG2, FBXO40, ZC2HC1B, SERPINB2, C1QTNF9, ASB15, ZCCHC12, CFAP45, SPRR1B, HOXB2, SDSL, IKZF5, MPPE1, ATP10D, DRC7,
COL9A3, RIC3, TMEM52B, KLK15, FXYD3, SMIM38, MOV10, OR56A4, SMIM31, RNASE6, APOC4, CATSPERZ, RIIAD1, LOXL3, APLNR, SMYD1, NUTM2A, C1orf162, HSPA1B, BLNK, MYL2, MEIS1, SPHKAP, MYO1A, CYP2C18,
SLC26A9, PCDHGA12, MORN2, RFX6, NR1I2, TMPRSS13, PRSS2, PRIMA1, FAM180B, OR52N2, NFAM1, KCNJ15, CABP4, ANKRD62, CDCP2, ROPN1B, ARMCX3, MR1, MYO7A, HAMP, APOC2, SLC22A7, SHISAL2A, CIMAP1A, AKR1B15,
MAP3K19, MUC17, FOLR3, WNT2, ME3, HBG2, SERTM2, DEFB108B, NSG1, CD300A
